Gene list: L1cam KO mouse GSE13984 sample 1017
Species: Mus musculus
Database: Enrichr library Gene Perturbations from GEO
Study: GSE13984
Set type: genes differentially expressed after knockdown, knockout, mutation or overexpression of the named gene
Resource: http://www.ncbi.nlm.nih.gov/geo/

Up-regulated or higher (363):
Hk1, Eif3j1, Sephs2, Marchf7, Arg2, Hmgn2-ps1, Alg5, Syt4, Chpt1, Cops2, Xlr3b, H13, Arhgap29, Gng10, Cirbp, Nol7, H1f0, Chrac1, Nutf2, Srsf2, Nudt21, Tipin, Fen1, Pno1, Ola1,
Ube2d2a, Rab10os, Pcnp, Atf1, Snrpe, Dazap2, Msl2, Impact, Tmeff1, Gpr33, Prim1, Vamp3, Akap8l, Pclaf, Tspan6, Fabp9, Rps6ka3, Rpsa-ps10, Odc1, Mrpl11, Ttr, Ddx52, Acsl1, C79468, Srsf5,
Golga7, Clta, Itm2c, Mt2, Cox7b, Lbr, Nap1l1, Nr2f2, Smim7, Entr1, C1d, Pou1f1, Srst, Selenos, Apcdd1, Metap2, Myh3, Stxbp1, S100a8, Med10, Pip4k2c, Pigk, Gsta4, Ccn2, Gm7334,
Ranbp1, Insm1, Ube2e1, Wasf2, Magoh, Cox16, Emp1, Srrm2, Mycl, Mrpl54, Prl2b1, Sypl1, Rnaset2a, Hnrnpc, Trip13, Otud6b, Hnrnpab, Uqcc3, Zfp143, Mios, Tbrg1, Fam32a, Yju2b, Nln, Matr3,
Dusp11, Lmnb1, Cox7a2l, Nsg2, Tsr1, Tbpl1, Ctla2a, Pes1, Pomgnt1, Klf10, Clic1, Fads1, Ms4a6b, Adgra3, Hspa9, Cct4, Chi3l1, H1f10, Psma6, Crmp1, Edem1, Dock2, Zfp960, Tle4, H2az1,
Vdac3, Usp3, Tdg, Usp1, Rbp1, Coq7, Mdfic, Oga, Tmed9, Cript, Nek1, Unc93b1, Sdcbp, Dynlt3, Pcna, C76336, Bpgm, Elovl2, Nop53, Dnajc7, Gm2a, Nfib, Pspc1, Nnat, Tmem123,
Ext1, Ubxn8, Abcb1b, Nudt3, Cxxc5, Rbm18, Pdcd4, Omd, Rnaseh2b, Snrnp40, Ifrd1, Arhgap1, Hnrnpdl, Nfix, Strap, Prkab1, Usp22, Mageh1, Timp3, Rbbp7, Rap1b, Hmgb2, Cfap68, H3f3a, Slc30a1,
Gfap, Gars1, Tubb3-ps1, Fhod3, Slc15a2, Phb2, Plk2, Nf2, H1f2, Bex1, Col3a1, Ythdf1, Krtap8-1, Cetn2, Rfc4, Taf9-ps, Kdelr3, Nubp1, 2610042L04Rik, Maip1, C81600, Rcn1, Coro1c, Ubac2, Hnrnpa3,
Ppp2r5c, Ccz1, Eif1, Vopp1, Ptprg, Rab5a, Mcl1, Cdkn1c, Scg5, Epb41l4aos, Cct3, Ndrg1, Slc39a8, Tpm4, Pradc1, Ppp2ca, Slc35b1, Parp6, Rbm3, Itpa, D18ERTD232E, Pccb, Ptp4a2, Ddx3x, Gmnn,
Cdk2ap1, Slc44a2, Dcun1d5, Bnip3l, Hmgb1, Scn9a, Gm2897, F3, Tspan5, Rasa4, Spp1, Sgpp1, Pax6, Rps15a, Jpt1, Parl, Slu7, Stag1, Nipsnap1, Fkbp9, Ebf3, Snhg5, Nono, Serpinb6a, Ogn, Plpp3,
Cenpk, Sos1, Tmed3, Nudt19, Fam110a, Rtf2, Abracl, Aldh9a1, Gdf10, Dtl, AA672641, Hbb-b2, Vps37b, Sarnp, Angptl2, Ankrd13a, Zdhhc5, Sh3bgrl, Mapk6, Ap3s2, H3f3b, Samm50, Kdm5b, Rnf7, Calu,
Eif3e, Anp32e, Tm7sf3, Lta4h, Rtraf, Rcbtb1, Ctnnd2, Rpl36a, AA517545, Cab39, Hnrnpl, Pkia, Eif5, Nfkbia, Eif3m, Kras, Cnbp, Sh3bp5, Il6, Crabp1, Thoc3, Elavl1, Eny2, M6pr, Mettl5,
Set, Cts7, Spg21, Pla2g12a, Cd63, Cyp3a25, Ipo5, Tnfaip8, Ufd1, Aktip, Grsf1, Nmi, Snrpa1, Txnip, Rrn3, Rbm8a, Hnrnph2, Rsl24d1, Rps27rt, Sumo3, Ptprs, Pipox, D430019H16Rik, Nab1, Smpdl3a,
Paip2, Mad2l1, Marcksl1, Cyrib, Oser1, Arf4, Hmgb3, Phxr5, Adipor1, Polr2d, Ube2d3, Prdx4, Pcbp2, Sparc, Srp9, Septin10, Sdha, Tdp2, Trim41, Hnrnpk, Wdr6, Snhg1, Timm23, Timm8a1, Gm11353,
Fstl1, Irgm1, Postn, Dbn1, Gnb4, Gap43, Rack1, Racgap1, Psat1, Use1, Gas2, 2410002F23Rik

Down-regulated or lower (237):
2310061I04Rik, Abhd17a, Acta1, Acyp2, Agfg1, AI413582, AI596198, Akap17b, Aloxe3, Ammecr1l, Ank3, Ankhd1, Ankrd28, Ankrd40, Anln, Aqp2, Aqp4, Arf6, Ash1l, Ass1, Atp2b2, AU021092, Baz1b, Bdnf, Bltp3a,
Bod1l, Btbd3, Btg1, Cacna1g, Cacna2d1, Cbl, Cbx6, Ccdc186, Ccnc, Ccng2, Cdc7, Cdk1, Ceacam11, Cenpc1, Cep350, Cfd, Chd4, Chek1, Chordc1, Chrm1, Ciao1, Cldn7, Clk1, Coa6, Comt,
Creld2, Cxcl2, D030029J20Rik, Ddr1, Ddx3y, Dhx36, Diaph2, Dicer1, Dido1, Dnajc13, Drc5, Dusp19, Dync1h1, Dynll1, Ebp, Eea1, Eef1akmt1, Efnb2, Eif2s3y, Eif4g3, Eml5, Emp2, En2, Eps8, Erdr1x,
Ero1b, Etv1, Fam13b, Fam167b, Flii, Fv1, Fxyd7, Rufy3, Gabra1, Gabra2, Gabra6, Gm10126, Gm14326, Gpd2, Gria2, Gtf2h4, Gtf2i, H1f1, H2ac6, H2aj, Hax1, Hba-x, Herc1, Hes5, Hspa5,
Hycc2, Iars1, Ifrd2, Igf1r, Igf2r, Il16, Insr, Ints3, Ints8, Ireb2, Irgm2, Kcnj12, Klf7, Kmt2a, Kmt2e, Kpna2, Krt7, L1cam, Lamb1, LOC100046275, LOC674800, Lonp2, Lrp1, Lrp5, Lrrc8a,
Luc7l3, Mal, Manf, Max, Mbd4, Mbnl1, Mcee, Med12, Mgat3, Mllt3, Mobp, Mrps12, Myh1, Myl1, Myl10, N4bp1, Ncbp2, Ndufab1, Nectin3, Nhsl2, Nipbl, Nkx2-2, Nlk, Nme3, Nodal,
Nos1, Npc1, Ntrk2, Ogt, Pclo, Peg3, Phf23, Pkib, Plec, Plxna2, Pnrc1, Polg, Pou3f3, Ppp4r2, Prpf38b, Psmg2, Ptch1, Rad23a, Rasa3, Rassf1, Rev3l, Cck, Rnf112, Sag, Rprd1b,
Rsrp1, Runx1t1, Ryr2, Safb, Ski, Slc35a4, Slc4a1ap, Slc4a4, Slc7a7, Slmap, Snrk, Sorl1, Sos2, Sox11, Sp1, Spint2, Spmap2, Sptan1, Srsf11, Srsf7, St8sia4, Stmn4, Taf1c, Tenm1, Tia1,
Tmem35b, Tnpo3, Top1, Trgv3, Trim46, Trio, Tufm, Twf2, Ubr1, Uncx, Usp24, Usp8, Usp9x, Uty, Washc3, Wnt7a, Xbp1, Xrcc1, Ythdf3, Yy1, Zbtb20, Zfand5, Zfp101, Zfp322a, Zfp36l1,
Zfp444, Zfp524, Zfp612, Zfp62, Zfp638, Zfp644, Zfp703, Zfp758, Zfr, Zic4, Zmat3, Zmynd8
